Organism: Homo sapiens
Source: Harmonizome dataset Carcinogenome Chemical Perturbation Carcinogenicity Signatures
Set type: small molecule perturbation
Association: gene-small molecule perturbation associations by differential expression of gene following small molecule perturbation
Measurement: gene expression by L1000 assay

Increased expression (11):
- MAP7 (microtubule associated protein 7)
- DNMT3A (DNA methyltransferase 3 alpha)
- IKBKE (inhibitor of nuclear factor kappa B kinase subunit epsilon)
- CRELD2 (CRELD disulfide isomerase 2)
- BPNT1 (3'(2'), 5'-bisphosphate nucleotidase 1)
- GALP (galanin like peptide)
- INSL4 (insulin like 4)
- SYNC (syncoilin, intermediate filament protein)
- LRRC31 (leucine rich repeat containing 31)
- ESRP1 (epithelial splicing regulatory protein 1)
- TNNC1 (troponin C1, slow skeletal and cardiac type)

Decreased expression (14):
HEBP1, AKR7A2, CDC20, AKR7A3, ALDH1A1, HPRT1, CEBPZ, SYNGR3, TM9SF3, ACADVL, GSTT2B, STX1A, SERPINB6, ANXA5

Gene list: CRCGN015_HEPG2_48H:M21
mestranol 10.87 um perturbation at 48 h in HEPG2 (Carcinogenome)
